# LJP006 BT20 24H-gefitinib-3.33

Organism: Homo sapiens
Source: Enrichr library LINCS L1000 Chem Pert
Set type: genes differentially expressed after treatment with a drug or compound
Resource: https://clue.io/

Up-regulated or higher (93):
- ABHD4 (abhydrolase domain containing 4, N-acyl phospholipase B)
- ACKR3 (atypical chemokine receptor 3)
- ACSL5 (acyl-CoA synthetase long chain family member 5)
- ADD3 (adducin 3)
- AKAP13 (A-kinase anchoring protein 13)
- AKR1C3 (aldo-keto reductase family 1 member C3)
- AQP3 (aquaporin 3 (Gill blood group))
- ARHGEF40 (Rho guanine nucleotide exchange factor 40)
- ATP2B4 (ATPase plasma membrane Ca2+ transporting 4)
- BCL6 (BCL6 transcription repressor)
- BST2 (bone marrow stromal cell antigen 2)
- C3 (complement C3)
- CA12 (carbonic anhydrase 12)
- CCNG2 (cyclin G2)
- CD24 (CD24 molecule)
- CEBPA (CCAAT enhancer binding protein alpha)
- CFB (complement factor B)
- CLDN3 (claudin 3)
- CLU (clusterin)
- CSTA (cystatin A)
- DSP (desmoplakin)
- EEIG1 (estrogen-induced osteoclastogenesis regulator 1)
- EFEMP1 (EGF-like fibulin extracellular matrix protein 1)
- ELF3 (E74 like ETS transcription factor 3)
- EPHX1 (epoxide hydrolase 1)
- ERAP2 (endoplasmic reticulum aminopeptidase 2)
- FGFR2 (fibroblast growth factor receptor 2)
- FOLR1 (folate receptor alpha)
- GABRP (gamma-aminobutyric acid type A receptor subunit pi)
- GAS1 (growth arrest specific 1)
- GSN (gelsolin)
- HMOX1 (heme oxygenase 1)
- HNMT (histamine N-methyltransferase)
- HSPB8 (heat shock protein family B (small) member 8)
- IL32 (interleukin 32)
- ITM2B (integral membrane protein 2B)
- KRT4 (keratin 4)
- LCN2 (lipocalin 2)
- LGALS3BP (galectin 3 binding protein)
- LOX (lysyl oxidase)
- LRIG1 (leucine rich repeats and immunoglobulin like domains 1)
- MB (myoglobin)
- MECOM (MDS1 and EVI1 complex locus)
- MEIS2 (Meis homeobox 2)
- MUC1 (mucin 1, cell surface associated)
- MVP (major vault protein)
- MX2 (MX dynamin like GTPase 2)
- NCOA2 (nuclear receptor coactivator 2)
- NEDD9 (neural precursor cell expressed, developmentally down-regulated 9)
- NFKBIA (NFKB inhibitor alpha)
- NHERF1 (NHERF family PDZ scaffold protein 1)
- OSR2 (odd-skipped related transciption factor 2)
- PDCD4 (programmed cell death 4)
- PDZK1IP1 (PDZK1 interacting protein 1)
- PEG10 (paternally expressed 10)
- PEX11A (peroxisomal biogenesis factor 11 alpha)
- PIK3R3 (phosphoinositide-3-kinase regulatory subunit 3)
- PJA2 (praja ring finger ubiquitin ligase 2)
- PLAAT4 (phospholipase A and acyltransferase 4)
- PLXDC1 (plexin domain containing 1)
- PLXNC1 (plexin C1)
- PPBP (pro-platelet basic protein)
- PPM1H (protein phosphatase, Mg2+/Mn2+ dependent 1H)
- PPP1R3C (protein phosphatase 1 regulatory subunit 3C)
- PRKCD (protein kinase C delta)
- PSMB8 (proteasome 20S subunit beta 8)
- PTPRK (protein tyrosine phosphatase receptor type K)
- PYCARD (PYD and CARD domain containing)
- RAB11FIP1 (RAB11 family interacting protein 1)
- RAB25 (RAB25, member RAS oncogene family)
- RTN2 (reticulon 2)
- S100A8 (S100 calcium binding protein A8)
- SCARB2 (scavenger receptor class B member 2)
- SCNN1A (sodium channel epithelial 1 subunit alpha)
- SCPEP1 (serine carboxypeptidase 1)
- SELENBP1 (selenium binding protein 1)
- SELENOP (selenoprotein P)
- SRGN (serglycin)
- STAP2 (signal transducing adaptor family member 2)
- SUCLG2 (succinate-CoA ligase GDP-forming subunit beta)
- TMT1A (thiol methyltransferase 1A)
- TNFSF10 (TNF superfamily member 10)
- TOB1 (transducer of ERBB2, 1)
- TRIM22 (tripartite motif containing 22)
- TSC22D3 (TSC22 domain family member 3)
- TWF2 (twinfilin actin binding protein 2)
- TXNIP (thioredoxin interacting protein)
- VAV3 (vav guanine nucleotide exchange factor 3)
- VTCN1 (V-set domain containing T cell activation inhibitor 1)
- WFDC2 (WAP four-disulfide core domain 2)
- WIF1 (Wnt inhibitory factor 1)
- WNT5A (Wnt family member 5A)
- ZNF91 (zinc finger protein 91)

Down-regulated or lower (65):
ACOT9 AK4 AKAP12 ALDH1A3 ANXA3 AREG ARG2 ARNT2 AXL BZW2 CAV1 CCL4 CCN1 CCND1 CD44 CD58 CD81 CSGALNACT1 CTNNAL1 CXCL1 DCN DKK1 DLX2 DUSP4 DUSP5
EEF1A2 EGR1 EGR3 EIF5A ETV5 FABP5 FOSL1 GAL GALNT14 GSDME HBEGF IER3 IFRD2 IGFBP2 IL6 INHBA ITGB5 KCNJ16 NLGN4X NPM3 OXTR PFKP PHLDA1 PHLDA2 PLAT
PLAU RAP1GAP2 SERPINE2 SLC7A11 SLCO4A1 SPRED2 SPRY2 SPRY4 SRSF6 STK32B TFAP2B TIMP1 TLCD3A TRIB2 ZBED2
